# FOXP1 (DataSet_01_210)

Organism: Homo sapiens
Source: KnockTF
Method: differential expression after knockdown or knockout of a transcription factor or cofactor; direction is not given

Most changed genes, in the source's order (500):
LRIG3, SLC25A21, ANKRD55, SLC39A12, ARMC2, TXK, PCP4, ANO3, CXCL6, CARNS1, SPRR1B, SMCO1, LOC340017, HOXC12, FOXQ1, LOC647323, DMBX1, VIP, KIT, USH2A, FAM186B, KCND2, KRTAP4-1, TOGARAM2, SLC22A4,
ASZ1, ZNF750, DHDH, LRRTM1, NELL2, ROBO1, GIMAP7, GPR37, KRTAP3-3, S100A11, FREM2, TECRL, DMRT1, TYRP1, TAC1, GABARAPL3, CASP12, CLDN7, ARL14, MYH15, ITIH5, HOXD8, ACTL9, LOC100294145, HBD,
LOC284837, CLEC5A, KERA, NNAT, PNMA8A, D2HGDH, CCL25, CHGB, ADGRF4, ACR, MNDA, PTGS2, OPALIN, MINPP1, GJA10, C1orf105, LCN15, AADAC, CRCT1, SSTR4, IDO2, PLA2G7, GRK7, OR1F1, IMPG1,
PCDH15, IL26, LRFN5, H2BC1, SI, P2RX3, KRT3, ART3, TERB2, COX8C, INHA, LRRIQ1, TWIST1, MTA2, SST, MATN3, CDH13, MYBPC1, SLC10A2, SLC10A4, CABYR, GPAT3, OR2C3, ANXA3, INSYN2A,
TCF24, ASB16, MGAT4C, CR1L, SLC30A10, DEFB108B, PDCL2, MAL2, APOF, GPR34, SPAG11A, IGFBPL1, DEPDC7, LINC02860, ARHGEF19, KCNE1, OR5P3, LY75, SPMAP1, ZNF114, DKK1, TULP1, DBNDD1, MGC27382, SLC35F1,
PXT1, DTHD1, DRC12, FZD10, LVRN, VTCN1, SPINK7, UNC45B, LECT2, TIPE3, POU4F2, GZMA, GZMB, TMEM200A, PLA2G4F, CYP4F3, LAMC2, ADGRG6, SLITRK2, ARSJ, MLC1, GOLGA6A, CD8A, EXTL1, PCDHGB6,
SHISA2, SEL1L2, ENTPD3, SMAGP, PLD3, TRIML1, FNDC1, ZNF141, CCL27, SPRY2, UROC1, WFDC5, RXRG, NIBAN1, GNAT3, DCAF12L2, LENEP, SH3BGRL2, GPR22, BARX1, TAS2R38, P2RY12, SLC47A2, GOLGA6L6, COMP,
NECTIN3, VEGFC, PRTN3, IFNG, RERGL, NPVF, NECAB1, ATP8A2, IFI44L, HTR3B, LHX8, CAVIN3, SQOR, CLEC4G, RNF215, SEMA3E, MAGEA1, GNRH2, RPL3L, CNFN, FAM131B, TBR1, STAP2, CRTAM, PGLYRP2,
TAAR9, INSC, CDC14C, NLRP3, KRTAP3-2, ZNF662, IZUMO1, ADAM6, IRX3, RRAD, TMEM95, EGF, ELOVL4, ZNF366, CCN2, IRF2BP1, RAB20, PRSS54, TMEM63C, ADGRL4, ALLC, CEACAM8, PALM, GABRD, ADRA2C,
TCAM1P, RNASE11, PCDHGB7, SLC47A1, SLC18A1, CNGA1, DEFB1, LOC574538, ADAMTSL5, SLC16A2, C6orf141, RNASE1, KCNK16, PLCD4, NPY5R, EPCAM, SP6, CEL, SPRY4, GRIA1, PXDN, ODAM, C4BPA, LAYN, PRMT8,
VXN, KIR2DL3, SOX18, LHX2, TMEM59L, TOX2, PDZD9, ALPK2, SNX31, SEMA3B, LOC100128164, RAB3IL1, ADGRD1, BCAR4, CFD, SLPI, ASPN, ITGB8, KRT71, MPP1, HMCN1, TNFSF13, LOC401134, COL4A5, PYGL,
GZMK, IL33, LMTK1, KCNJ2, COL23A1, A1BG-AS1, NPNT, PROS1, MVD, RCOR2, EDA2R, RIPK4, PRR22, P2RY14, C9, RGS1, USP5, KRT80, HRCT1, NR1H4, DNAH2, LIN28B, ZNF432, PLVAP, FGF20,
FAM171A1, TFAP2B, ADAMTS2, PCDHGA1, TIMM23, PRDM7, CCL26, SLCO2A1, ADGRA1, HTRA1, CFAP276, CCDC190, GLRA1, LOC153910, CLCA1, PSKH2, STOX1, KLHL13, TMEM132C, ARMH4, GAS1, NXPH1, LINGO2, SLC9A2, KRT1,
MRGPRF, CD244, GALNTL5, KRTAP4-3, RTN4RL2, HS3ST5, RSPH6A, TMEM119, CRYGC, GJB2, GHR, GRIA4, SLC16A9, PI16, SELENOM, ABCG4, APCS, SYNPR, CHST8, FSIP1, COX6B2, GPC5, KRT5, SHISA9, KRTAP5-9,
HGD, PDCD1, XRRA1, PCDHB1, DNM1P35, CNMD, FRRS1, NKX2-2, KLHL26, CRYGA, DCHS1, LRRC19, TLCD1, CRB1, ADAM32, ZNF582, SNORC, HSD11B1, NKG7, MANSC1, PDZK1, LOC100268168, TCEAL9, HLX, SLC35F4,
LHFPL5, DSG4, FLJ16779, SLCO1B1, ZPBP2, ADHFE1, FOXS1, CYP27C1, BTBD17, ZFP3, CHRM1, COL4A1, FAM169BP, SPSB4, DNAJB8, C5AR1, PMS2P4, RAET1E, HAO1, CAP2, POU5F2, ZNF462, FAM24A, XKR4, IL4,
TMEM31, SCN4A, ZNF417, EPHA6, SLCO6A1, KLB, RIT2, LANCL3, FAP, UCN2, ACTL6B, COL16A1, ZSWIM5, ECHDC3, DDX25, FBXL16, STAC, DPH3P1, RASD2, SMPX, IPO11, TRIM29, CDH18, CTXN1, GABRP,
COL6A3, SPATA31H1, TBX22, ACOT12, LOC100240734, PLA2G3, NLRP10, CRABP1, SOX17, FOXJ1, SLC17A3, RHBDF1, DPPA5, TTC16, DKK2, MLN, SLC1A3, EMILIN1, SPAG17, HYDIN, CFAP300, CCND1, CFAP157, HHLA2, CTCFL,
KRTAP10-11, PPBP, RFPL1S, SOX1, PGC, CAPNS2, ZNF99, HSD17B3, C8orf48, LCN1, KLHL4, TDRG1, MIR205, IL20, SULT1C4, CRLF1, SRMS, UGT1A1, CIMAP1A, DRD1, GHRL, CXCL3, KCNS1, OLFML3, XCL1,
CDC42EP1, CMKLR1, TMEM98, CCDC38, TSPYL5, SYDE2, CRH, LOC400548, SAXO2, DLX1, MEP1B, VENTXP1, CD34, FOXA2, ACTC1, CPA3, CAMK2A, BTF3P11, NIBAN2, BEST4, ZFYVE28, CTTNBP2, IL20RA, PHOSPHO1, OGDHL
